Organism: Mus musculus
Source: Enrichr library Aging Perturbations from GEO
Set type: genes differentially expressed between older and younger samples
Resource: http://www.ncbi.nlm.nih.gov/geo/

Up-regulated or higher (318):
Plin4, Cxcl2, Dnttip1, Mmp15, Cyba, Otud1, Mvd, Klf10, Arrdc2, Hmga1b, Fcer1g, Pmvk, Plek, Pira1, 1200016E24RIK, Kdm3a, H2-Aa, Dusp16, Cd74, Nid1, Ifngr1, Maff, Unc119, Emp3, Alcam,
Clec4d, 4931408D14Rik, Fam124a, Mmp12, Efemp1, F13a1, Ifi27l2b, Rhou, 5830469G19Rik, Lxn, Cidec, Icam1, Adamts1, Gm4354, Trip6, Map3k1, Tnfaip3, Ms4a4d, Wsb1, Cd52, Mir22hg, Coq8b, Il2rg, Nipal1, Slc15a3,
Osgin1, Sat1, Lgals3, Ier3, Zfp979, Blnk, Slc10a2, 4930423K06Rik, Cxcl10, Ccdc120, Abracl, Pcsk9, Slpi, Marveld2, Slfn4, Cxcl14, Ppbp, Cidea, Steap4, Lipt2, Anxa3, Nfe2l2, Abca6, Rbp1, Ikbke,
Ly6e, Omd, Tjp2, Shfl, 9530006C21Rik, Ppp1r13b, C5ar1, Tuft1, Basp1, Lyz1, Desi2, BC048546, Cgref1, Tgtp1, Prelid2, Nudt18, Mvp, 2700079J08Rik, Ms4a6d, Slc51b, Ajuba, Tlr2, Gramd4, Rhob, Cyp51,
Igfbp1, Creb3l2, S100a11, Nfkbie, H2-Q6, Fam3c, Mt2, Rdh11, Klf6, Spp1, Pold4, Srgn, Pkm, Gvin1, Cxcl1, Pdk4, Card10, Rhoc, Cib3, Anxa5, Palmd, Ctla2a, Obp2a, Rnf39, Hmox1,
2810416G20Rik, Serpinb2, Ampd3, Coro1a, Serpinb6b, Foxq1, Serpina12, Xlr3b, Enc1, Il1rn, LOC100505088, Cd14, Phc2, Igkv6-23, Socs3, Slc11a1, Cd2ap, Igsf8, Itgb2, AI607873, Ifrd1, Gpx3, Relb, Sox9, Nras,
Trim47, Fgf21, Chil3, Dusp5, Smpd3, Dhcr7, Tcim, Myc, Snhg3, Ifitm1, Rnf125, Ccl6, Rras, Gm19966, Ifi27, Plac8, Ccr1, Efhd2, Mfap1a, S100a8, Rgs16, Cstb, Parp16, Tgm1, 2210016H18Rik,
Vim, Id1, Oasl1, Btg2, Rab30, Arl6, Plaur, Cxcr4, Csf2rb2, Reg3b, Apobec1, Rps6ka4, Tubb6, Timp1, 2010003K11Rik, Gm3579, Egr1, Wfdc2, Tmem141, Hmgcs1, Insig1, Btg1, Clec4n, Rhpn2, Krt8,
Jun, Hilpda, Tyrobp, Emp1, Vnn1, Tax1bp3, S100a9, Pgm1, Gm7969, Ctss, Psat1, Id3, Gml2, Emilin2, Acot9, Tm4sf4, Gsta1, Arl6ip5, Capg, Tubb2b, Agfg1, Cdkn1a, Cyp4f16, Pgd, Sh3bgrl3,
S100a4, Pou2af1, Fmnl2, Fpr2, Fos, Thbs1, Cxcl5, Ptpre, Clcf1, Slc35f5, Igkv8-30, Iglc3, Tstd1, Lyz2, Id2, Cd68, Ccl9, LOC102634034, Arpc1b, Slc12a4, Iigp1, Csprs, Serinc5, Tsc22d2, Jchain,
Ubd, Bhlhe40, Serpine1, Junb, Xlr4c, Hmgcr, Rhoq, Hsf2bp, 4930581F22Rik, Tmem71, Chka, Mob3a, Slc25a24, Cd9, Mtmr11, H2-Q7, Idi1, Hcar2, Slc25a30, Lgmn, Plscr1, Slc17a5, Atf3, Cd44, Abcb1a,
Pdpn, Mfsd2a, Gpr155, Fcgr3, Msmo1, Noct, Ccl2, Tbc1d24, Ifit1, Pdgfa, Sqle, Cblb, Lss, Cirbp, Ccl24, Ets2, Aqp8, Pf4, Nrbp2, Bcl10, Alox5ap, 5033406O09Rik, Rad51b, Tnfrsf12a, Slc25a47,
Epha2, Clec7a, S100a6, Cyb561, Kctd12, Mt1, Pla2g7, Samd9l, Acot10, Lilrb4a, Gdf15, Cd53, Sult1e1, Cxcl3, Bmyc, Itgam, Mfge8, Kifc3

Down-regulated or lower (280):
Bcl6, Prim1, Fahd1, Elovl3, Pecr, Slc10a1, 4930579G24Rik, Slc26a1, Gstm2, Hsd3b3, Cyp7b1, Suox, Nr1d1, Cyp2c68, Dcxr, Slco1b2, Pbk, Cyp8b1, Slc25a23, Aspdh, Oaf, Prlr, Slco1a1, Elovl2, Ncapg2,
Ube2t, Akr1c14, Ugt2b34, Kyat1, Tspyl4, Mmp19, Paqr3, Slc22a3, Hsph1, Dbt, Cenpq, Fam47e, Tdo2, Ndufaf6, Hectd2os, Aldh1b1, Shmt1, Tsc22d3, Slc19a2, Usp2, Plcxd2, Slc39a4, Abat, Apol7a, Arhgef37,
Aadat, 9230114K14Rik, Klf15, H3c15, Birc5, Hagh, Clcn2, Mcm10, Mpzl2, Cyp1a2, Pbld1, Cyp4a14, Degs1l, 2810408I11Rik, Sardh, Adipoq, Prxl2b, Ccne2, Adhfe1, Slco1a4, Mccc2, Slc7a2, Akr1c6, Glul, Nqo2,
Scnn1a, Aldh8a1, Tbc1d8, Lin7a, Hebp1, Gulo, Pbld2, Ttc39b, Uhrf1, Prom1, Ube2c, Gstk1, Hsd3b2, Srd5a1, Serpina6, Atosa, Mbl1, Adh6-ps1, Cth, Cyp2c39, Ndufb10, Ghr, Glrx, Gls2, Acsm5,
Ap3m1, Hibch, Hal, Etnk2, Cyp2c37, Nit2, Stmn1, Agxt, Cyp7a1, Tmem25, Gm8615, Shcbp1, Ckap2, Hsd17b10, Mbl2, Pdk2, Alas1, Hbb-b2, Aspa, Lhpp, Prodh2, Kynu, Hsd17b6, Cyp2d13, 2610528J11Rik,
Asl, Hacl1, Mcm6, Mtfp1, Paqr9, Cdc20, B230114P17Rik, Abca8a, Ucp1, Cdk1, Got1, Cyp4a10, Hes6, Mcrip2, Cfd, Mki67, H3c14, Gm8221, Agmat, Ivd, Fh1, Ttc39c, Cyp2b10, Kmo, Ces1f,
Paics, Pah, Hba-a2, Gm8801, Dpys, Rrm2, Snca, Mcm7, Hsd3b5, Cdc6, Cnn1, Etnppl, Gnmt, Mcm5, Aox3, Selenoh, Ttc38, Gcdh, Onecut1, Upp2, Rdh16, Slc29a1, Rfc4, Sord, Inmt,
Dbp, Nlrp6, Chid1, Mthfd1, Ppp1r3b, Spc24, Csrp2, Pptc7, Oat, Rhbg, Igfals, Mcm3, G6pc1, Cyp2c50, Egln3, Ca14, Ddc, Dct, Cyp2a5, Cyp2c55, Pxmp2, Marco, Fmo1, Leap2, Amdhd1,
9630013D21Rik, Sult5a1, Dglucy, Hgd, Postn, Acot1, Dio1, Chac2, Rtp3, Cyp4f14, Aass, E2f8, Akr1d1, Cfhr1, Nudt7, Slc46a3, Ppargc1a, Aldh1l1, Rcan2, LOC100504348, Adh4, Keg1, Dhtkd1, Aqp9, Slc17a2,
Hsd3b1, Cd163, Prkd3, Cyp4f15, Sult2a8, Hyal1, Retn, Hsd3b6, Sds, Slc22a30, Slc25a15, Hpgd, Nnmt, Aldh4a1, Lifr, Haao, BC024137, Rpa1, Cyp2c54, Hdac11, Ppm1k, Gm2788, Slc22a7, H2ac23, Acsm3,
Ect2, Cdt1, Nrep, Akr1c19, Hao1, Mafb, Actg2, Tedc2, Mcm4, Abcg5, Cps1, Cmbl, Dmbt1, Rfc5, Ca5a, Hpd, Prodh, Cyp2j5, Mcm2, Cbs, Myl9, Cyp2c23, BB144871, Tk1, Atp1b1,
Dnajc9, Cyp2f2, Zwilch, Ugt2b1, Esco2

Set: Mouse liver 6 months vs 26 months GSE20426 aging:378
Study: GSE20426
